Gene set: KEAP1
Species: Homo sapiens
Database: Harmonizome dataset LINCS L1000 CMAP CRISPR Knockout Consensus Signatures
Description: kelch-like ECH-associated protein 1. This gene encodes a protein containing KELCH-1 like domains, as well as a BTB/POZ domain. Kelch-like ECH-associated protein 1 interacts with NF-E2-related factor 2 in a redox-sensitive manner and the dissociation of the proteins in the cytoplasm is followed by transportation of NF-E2-related factor 2 to the nucleus. This interaction results in the expression of the catalytic subunit of gamma-glutamylcysteine synthetase. Two alternatively spliced transcript variants encoding the same isoform have been found for this gene. [provided by RefSeq, Jul 2008] (NCBI Entrez Gene Database, 9817)
Link: https://ncbi.nlm.nih.gov/gene/9817
Set type: gene perturbation
Association: gene-gene associations by differential expression of gene A following perturbation of gene B
Measurement: gene expression by L1000 assay

Increased expression (250):
SSBP2, CHAC1, CD40, AKR1C2, CHI3L1, SLC7A11, ASNS, CPE, AKR1C1, RGCC, S100P, FABP5, AKR1B10, HMOX1, ASS1, HSPA1A, TM4SF1, GABRE, AKR1C3, G0S2, RAD23B, HHEX, CSRP3, PDZD2, CLU,
GARS1, ANXA3, BASP1, TENT5A, BCAT1, CAV2, TGFBI, HACD3, PCDH9, CNTN1, TMEM100, MECOM, MAP7, AHCYL1, AUTS2, CTTN, ALDH3A1, GPC3, PGD, ID1, RBMS1, KYNU, CD55, TGFBR2, CUX1,
ADGRG2, MMP10, NTRK2, PODXL, PEG10, DHRS2, ID3, TXNRD1, AKAP8, TBL1X, FABP4, ITM2A, TFAP2C, KCTD12, PRSS21, IRS2, PPFIA1, CDR2L, LAMB3, NEAT1, CAV1, VWF, INPP5A, TPM4, MARCHF6,
ANXA1, PAX5, BTBD3, CSRP2, ZEB1, STC2, PCSK1, HIRA, RHOBTB3, KIF14, GRIA2, CYP4B1, MUC16, PEA15, G6PD, IARS1, ATF3, SOD2, DLST, GNAS, ZFP36L1, TPD52L1, TENT4A, KCNK3, ZHX2,
PAN2, SERTAD2, TARS1, RPS6KA2, DNAJC12, CCDC6, NPL, IFI16, PNN, PSAT1, SETD5, CREBZF, ZBTB35, GALNT7, SLPI, SOX11, MID1, ARNT2, CXCL10, SCARB2, CDH5, HSPA5, GAP43, YBX3, RIOX2,
HP, WT1, SRSF10, CA2, EIF4G1, CHD9, ITPR1, FGG, ELL2, TRIB3, WDR19, CRABP2, IGF2BP3, MFAP4, MGLL, COL4A6, MYC, CMTM6, CD99, GNA11, PAFAH1B1, PBK, YAP1, LMO2, FOXF2,
BTG3, CRK, GPATCH8, BMP2, CPB1, C1orf56, MPPED2, ARHGAP29, ABHD3, MT1M, CCDC86, FHL1, SMARCC2, ODC1, PAX6, DDR2, RNF146, LYPD1, CEBPG, ADCY3, ADGRL4, MLLT11, BCL6, WASF2, MTUS1,
HSPA9, SLC1A3, PLCB1, PBX1, FOXO1, LCP1, VCPKMT, IDH1, PAWR, SLBP, EGFL6, KRT17, CSAD, CNR1, ANGPT2, PIAS1, ME1, HSPA4L, NBPF10, ASAP2, SPRY1, RAB7A, FADS3, CEACAM6, SRSF1,
NEFH, MTRR, ALB, RASA4, SIK1, SCG5, SLC38A1, KPNB1, EPAS1, CNOT4, APOC3, C3orf52, CAPRIN1, ARGLU1, EIF5, DGKD, SNX13, CLGN, HECA, OSER1, ATP2B1, CUL1, COL4A5, OLFM1, WASF1,
ACKR1, ACAT2, PDAP1, SYCP2, MCL1, CDA, FLRT3, CNPY2, GGCX, HSPA4, TCERG1, FGFR2, FASTKD3, ACKR3, PPP4R3A, HNRNPH3, ASAP1, TACSTD2, CSTA, THSD7A, NIPBL, PLAGL2, NOVA1, CERK, FTL

Decreased expression (250):
CDH1, IFI6, CXCL14, THBS1, FXYD2, JPT2, TSPAN4, PLAAT4, DSP, IFITM1, LEFTY1, CREBL2, AOC1, BGN, TFF3, SLC3A1, IGFBP5, S100A7, PYCARD, LAMP5, HMGB3, SELENOW, CCL5, ASPN, ECI2,
PHLDA1, PLK1, DPEP1, LST1, RGS10, TXNDC9, NUSAP1, SPARC, LGALS4, DCXR, HTRA1, THBS2, CTSD, IPO13, IFITM2, MX2, IFI35, LGALS2, APOBEC3G, GALNT10, IDH2, H2AC25, ISG15, APOD, GUCY2C,
DLK1, CYP27B1, LRRC17, EIF5A, PECR, TM7SF2, LGR5, CD9, SDC1, CAPN3, VCAN, PHLDA2, PDZRN3, OAS2, CRYL1, GSTO1, NKG7, BBLN, SDC4, RSAD2, SATB2, OLFM4, GLO1, RGS4, ENC1,
TUBA1A, ARL4C, IL7R, LSM2, IFIT1, KCNN4, HERC6, PBLD, MMP1, MMP11, CAPG, P4HA1, KLF10, SELPLG, AREG, KRT20, TMEM176A, CCP110, FHOD3, ARSL, NT5E, ATP6V1D, SPINT2, CDH2, NCALD,
NME3, ADAP1, GIPC1, OASL, CRYM, PDCD4, AKR7A2, SMAGP, POLR1D, NARF, NEDD9, TRIM8, CDKN1B, SNCA, CXCL12, IGBP1, CEACAM1, AK4, LCN2, SLC38A10, LTBP1, INHBA, MICAL2, PCSK1N, PADI2,
WDR7, TST, C6, NOX1, VCAM1, KCNJ15, FAR2, TBCD, VDAC3, PLIN2, SLC47A1, ELF3, JCHAIN, C3, CFTR, EIF4E2, WFDC1, MPC2, CX3CR1, CD7, CA6, LY6E, ADD3, CHEK2, TECR,
ATP10A, CD3E, TMC5, DNPH1, JPT1, GLDC, VAV3, AKT3, FABP1, SEMA5A, TPMT, TNFSF13, CCDC92, GZMK, SCD, BPHL, DHCR24, OAS1, SERPINF1, CLCA1, PRKCQ, AGRN, CEACAM7, SFXN3, MAP2K5,
COL5A2, TNS3, RPS5, PCCA, SUGCT, RNF144A, BICC1, EGR3, TLR4, AQP3, GJB1, POLR2L, PDZK1IP1, LACTB2, ASRGL1, FAM162A, CNP, CYP11B2, RNF128, TAPBP, EVI2A, FGFR3, PIM1, CLDN3, GAMT,
ALAD, EPCAM, SNRNP25, CHKB, LSR, BPIFA1, CCR2, XPO7, SPINK1, ANXA4, PRKAR1B, FAXDC2, TOX3, KLK1, GALNT6, VPS41, GLUD1, FGFR4, H2AX, ACSL4, GMDS, TPPP3, MXRA7, TTC38, TMEM63A,
DDAH1, ITM2C, CTSH, ENO2, ZMIZ2, PPBP, C5orf15, MAL, PCK1, IFIT3, SLC44A4, ARHGAP15, WBP1L, HMGN4, DDHD2, NANS, IL7, FOS, DIPK1A, NRGN, HOPX, CHPF, OGDHL, DPH5, RCBTB2
